LJP006 A375 24H-NVP-TAE684-10
Homo sapiens, Enrichr library LINCS L1000 Chem Pert

Set type: genes differentially expressed after treatment with a drug or compound
Resource: https://clue.io/

Up-regulated or higher (111):
- ABCB1 (ATP binding cassette subfamily B member 1)
- ABLIM1 (actin binding LIM protein 1)
- ACKR3 (atypical chemokine receptor 3)
- ARMCX1 (armadillo repeat containing X-linked 1)
- ARMCX2 (armadillo repeat containing X-linked 2)
- ARMCX3 (armadillo repeat containing X-linked 3)
- ASS1 (argininosuccinate synthase 1)
- ATF3 (activating transcription factor 3)
- BCAS3 (BCAS3 microtubule associated cell migration factor)
- BEX4 (brain expressed X-linked 4)
- BST2 (bone marrow stromal cell antigen 2)
- BTG1 (BTG anti-proliferation factor 1)
- C1RL (complement C1r subcomponent like)
- CAMLG (calcium modulating ligand)
- CBLB (Cbl proto-oncogene B)
- CCN3 (cellular communication network factor 3)
- CCNG1 (cyclin G1)
- CCPG1 (cell cycle progression 1)
- CD55 (CD55 molecule (Cromer blood group))
- CDKN1A (cyclin dependent kinase inhibitor 1A)
- CES2 (carboxylesterase 2)
- CFB (complement factor B)
- CRYAB (crystallin alpha B)
- DDB2 (damage specific DNA binding protein 2)
- DHRS7 (dehydrogenase/reductase 7)
- DNAJB2 (DnaJ heat shock protein family (Hsp40) member B2)
- EFNA1 (ephrin A1)
- FADS1 (fatty acid desaturase 1)
- FOSL2 (FOS like 2, AP-1 transcription factor subunit)
- FOXO4 (forkhead box O4)
- GABARAP (GABA type A receptor-associated protein)
- GBP2 (guanylate binding protein 2)
- GLS (glutaminase)
- GPNMB (glycoprotein nmb)
- GSN (gelsolin)
- H2AC25 (H2A clustered histone 25)
- H2AC6 (H2A clustered histone 6)
- H2BC5 (H2B clustered histone 5)
- HECA (HECA ribonucleoprotein granule regulator)
- HERC6 (HECT and RLD domain containing E3 ubiquitin protein ligase family member 6)
- HERPUD1 (homocysteine inducible ER protein with ubiquitin like domain 1)
- HLA-E (major histocompatibility complex, class I, E)
- HMGCR (3-hydroxy-3-methylglutaryl-CoA reductase)
- HMGCS1 (3-hydroxy-3-methylglutaryl-CoA synthase 1)
- HMOX1 (heme oxygenase 1)
- HTATIP2 (HIV-1 Tat interactive protein 2)
- IFI27 (interferon alpha inducible protein 27)
- IFI44L (interferon induced protein 44 like)
- IFI6 (interferon alpha inducible protein 6)
- IFIH1 (interferon induced with helicase C domain 1)
- IFIT1 (interferon induced protein with tetratricopeptide repeats 1)
- IGBP1 (immunoglobulin binding protein 1)
- IL32 (interleukin 32)
- INSIG1 (insulin induced gene 1)
- ISG15 (ISG15 ubiquitin like modifier)
- JUND (JunD proto-oncogene, AP-1 transcription factor subunit)
- KDM5A (lysine demethylase 5A)
- KLHL24 (kelch like family member 24)
- LAMP1 (lysosome associated membrane protein 1)
- LAMP2 (lysosome associated membrane protein 2)
- LDLR (low density lipoprotein receptor)
- LRRC8D (leucine rich repeat containing 8 VRAC subunit D)
- MAF (MAF bZIP transcription factor)
- MAGED2 (MAGE family member D2)
- MINDY1 (MINDY lysine 48 deubiquitinase 1)
- MSMO1 (methylsterol monooxygenase 1)
- MTSS1 (MTSS I-BAR domain containing 1)
- MVP (major vault protein)
- MXI1 (MAX interactor 1, dimerization protein)
- NEAT1 (nuclear paraspeckle assembly transcript 1)
- NEU1 (neuraminidase 1)
- NR4A2 (nuclear receptor subfamily 4 group A member 2)
- NR4A3 (nuclear receptor subfamily 4 group A member 3)
- NUPR1 (nuclear protein 1, transcriptional regulator)
- OPTN (optineurin)
- ORAI3 (ORAI calcium release-activated calcium modulator 3)
- PLAGL1 (PLAG1 like zinc finger 1)
- PNRC1 (proline rich nuclear receptor coactivator 1)
- POLR1D (RNA polymerase I and III subunit D)
- PRUNE2 (prune homolog 2 with BCH domain)
- RAB29 (RAB29, member RAS oncogene family)
- RABAC1 (Rab acceptor 1)
- RAP2A (RAP2A, member of RAS oncogene family)
- RELB (RELB proto-oncogene, NF-kB subunit)
- RHOQ (ras homolog family member Q)
- RHOV (ras homolog family member V)
- RPL31 (ribosomal protein L31)
- RPL37A (ribosomal protein L37a)
- RRAGC (Ras related GTP binding C)
- RRAGD (Ras related GTP binding D)
- RSRP1 (arginine and serine rich protein 1)
- SC5D (sterol-C5-desaturase)
- SCD (stearoyl-CoA desaturase)
- SFXN3 (sideroflexin 3)
- SIDT2 (SID1 transmembrane family member 2)
- SLC67A1 (solute carrier family 67 member 1)
- SLC6A8 (solute carrier family 6 member 8)
- SPTSSA (serine palmitoyltransferase small subunit A)
- SQLE (squalene epoxidase)
- TGFBR3 (transforming growth factor beta receptor 3)
- TMEM140 (transmembrane protein 140)
- TPP1 (tripeptidyl peptidase 1)
- TRIM2 (tripartite motif containing 2)
- TRIM22 (tripartite motif containing 22)
- TSC22D3 (TSC22 domain family member 3)
- UFM1 (ubiquitin fold modifier 1)
- VAT1 (vesicle amine transport 1)
- WDR45 (WD repeat domain 45)
- WIPI1 (WD repeat domain, phosphoinositide interacting 1)
- YPEL5 (yippee like 5)
- ZMAT3 (zinc finger matrin-type 3)

Down-regulated or lower (178):
ADAM19, ALDH1A3, ANP32E, APOBEC3B, ARHGDIB, ASF1B, ASPM, ATAD2, AURKA, AURKB, BIRC5, BRCA1, BUB1, BUB1B, CCNA2, CCND1, CCNE2, CD24, CDC20, CDC25A, CDC6, CDCA3, CDCA4, CDK1, CDKN3,
CENPA, CENPE, CENPF, CENPN, CENPU, CEP55, CKS1B, COL1A2, COL4A1, COL4A2, COL6A2, CSE1L, DBF4, DCK, DKK1, DLGAP5, DNAJC9, DNM1L, DSCC1, DTL, DUSP6, EFEMP1, EFHD2, ENC1, ENPP2,
EPHA2, EREG, EXO1, EZH2, FABP5, FANCI, FBXO5, FEN1, FGFR3, FN1, FOSL1, FOXM1, GINS1, GINS2, GMNN, GPRC5A, GTSE1, H2AX, HES1, HJURP, HMGA2, HMGB2, ID1, ID3, IGFBP3,
ITGA6, JAG1, JCHAIN, KIF11, KIF14, KIF15, KIF18B, KIF20A, KIF23, KIF4A, KRT18, LMNB1, LMNB2, LOXL2, LTF, MAD2L1, MCM10, MCM2, MCM3, MCM4, MCM5, MCM6, MCM7, MKI67, MMP9,
MYBL1, MYBL2, NAV3, NCAPG, NCAPG2, NCAPH, NEIL3, NEK2, NES, NETO2, NLRP2, NTS, NUSAP1, OIP5, PAICS, PBK, PCLAF, PCNA, PDGFRA, PHLDA1, PHLDA2, PIMREG, PLAT, PLAU, PLAUR,
PLK1, PLK4, POLE2, POLR3K, POSTN, PRC1, PRKCB, PTTG1, RACGAP1, RAD51, RAD51AP1, RANBP1, RFC2, RFC3, RFC4, RRM2, S100A8, S100A9, S100P, SERPINA3, SHCBP1, SLC20A1, SMC4, SNRNP25, SNRPB,
SPAG5, SPC25, SPRY4, SRSF3, SRSF7, STC1, STMN1, STX1A, SUV39H1, TACC3, TBC1D9, TCL1A, TK1, TMPO, TMSB15A, TNFRSF21, TOP2A, TPX2, TRIP13, TSPAN13, TUBB4B, TUBG1, UBE2C, UBE2S, VRK1,
WNT5A, YKT6, ZWINT
